Organism: Homo sapiens
Source: Enrichr library RNAseq Automatic GEO Signatures Human
Set type: genes differentially expressed between conditions of a GEO RNA-seq study

Up-regulated or higher (250):
ICAM1, FGF7, SAMSN1, ID4, CCL20, HRH1, C1orf162, HLA-DQB2, CXCR4, KLF6, MS4A4A, TACSTD2, CCL4, GADD45B, CD84, BEST1, KIAA0930, FAR2P1, PLAUR, PKD1L3, GPR42, TLR7, CRIP1, RUNX1, ZSWIM6,
CPEB2, CELF6, MYO1F, LIF, MX2, FGD2, PLA2G7, ADAMTS4, RGS2, WNT10A, SESN3, FCGR2A, TGFBR1, LDLRAD4, NR4A2, DSCAML1, ANKRD1, FHL2, DDIT4, DENND3, HSPA1B, NCOA7, C1QTNF7, SSC4D, FCGR3A,
RGS1, NAIP, CD200R1, CRISPLD2, HCG4P11, HSPA1A, IL24, GIMAP1-GIMAP5, TNC, JUN, THEMIS2, CD86, TNXB, TLR8, NOD2, CYP24A1, NFASC, WDFY4, CCL2, KLHDC7B, TAGAP, MBNL1, TEKT2, IFNGR2, RHOU,
HSPA6, IL1RN, THBS1, PNRC1, FFAR3, ARID5A, BCL2A1, DAPP1, FOS, CXCL3, CCN1, PLXNA4, PLAU, ATP8B4, LAIR1, DUSP1, LILRB2, ARC, IFI44, SPATC1, TIMP1, MYO1G, IL6, CH25H, RAB7B,
GAPT, C2, LRRC25, APOE, TASL, SCEL, CXCR6, CACNG4, KIAA0408, C1QB, COL7A1, RBP3, ATP10A, TLR9, PLD1, CD69, RPL23AP47, F3, FPR1, TIMP3, PIK3CD, CHI3L1, VMP1, FGL2, UBD,
CRYAB, CRACDL, IGFL2, CMKLR1, C11orf96, RCAN1, CD9, AOAH, RHBDF2, ADAP1, GPRC5A, VEGFA, CALHM6, TCIM, SERPINE2, BCL3, TMEM176A, TSC22D3, CXCL16, NAMPT, SIRPB2, PARVG, LILRA5, TFEC, KRT34,
IGHG4, PTGER2, DUSP2, CLCF1, RGCC, PTHLH, CAPN12, CCL8, PTGER4, TLR2, IL18BP, TXK, CD300LF, LILRB3, KCNAB2, NFKBID, IL13RA2, TYMP, SLIT3, CLK1, KLF4, COL17A1, RUFY4, GSAP, ZFP36,
CD53, APOL1, SH3BGRL3, LAMA3, DPYSL3, IL1B, MNDA, MMP9, RND3, UPK1B, UGCG, SIGLEC14, SIDT1, MS4A7, SIGLEC7, SLC15A3, CYTIP, SOCS3, LFNG, ELN, CD83, SPRR3, MRAP, C5AR1, MS4A6A,
CSGALNACT2, CFB, CXCL8, PLA2R1, IL17RE, LAYN, ZMYND15, KLHL6, CCL4L2, LGALS9, GEM, AQP3, EGR1, MAFB, TSKS, SP140L, FST, CD74, STAT6, TNFSF13B, MAF, MPEG1, LAPTM5, ANGPTL1, RELB,
OSM, TRIM22, HLA-C, EMP1, AIM2, JAML, GSTM5, CCN3, TMEM176B, CDKN2B, LILRB5, JUNB, S100A8, ITGB6, TGFBI, INMT, CXCL2, SECTM1, SPOCD1, CIMAP1B, TIPARP, IL1A, FGD3, LILRA6, SRGN

Down-regulated or lower (250):
SIGMAR1, IPO4, GREM2, ITGA2B, CAMKV, CCR7, FARSA, SLC29A2, PKMYT1, TDH, OIP5, CDCA3, FANCD2, RTBDN, FEN1, CDCA4, UHRF1, COCH, AP2A1, POLA2, NAT2, AURKB, MCM7, RLN2, WDR4,
MCM2, CRHBP, PRC1, SUOX, C1QTNF6, ADCY5, CDH3, CDC6, ARSH, ADAMTS19, ADD2, SHD, NID2, TBX2, CCDC3, NT5DC2, RHOBTB2, GOLT1A, LIPG, ZFP42, TYMS, GTSE1, CCP110, LRRC61, DHCR24,
GGCT, CCNF, YBX1P1, TPX2, ETV4, TACC3, NNAT, KCNA7, ASPNAT, SPDYE10, SKA3, C21orf58, DHCR7, UNC5C, MTARC1, ESRRAP2, CDCA8, TYRO3, CCNA2, SEMA5B, ITGA9, FCN3, ACAN, CCNB2, NPY5R,
ACAT2, CASP1P2, TIPIN, AUNIP, KIF4A, CDC25C, MCM5, SOX12, CDH5, ST3GAL1, ITIH6, CENPF, AGTR1, TIE1, PPT2, TMEM97, E2F2, TEAD4, CTB-60B18.15, RNASEH2A, PRPF19, HES2, OTUB2, SCAP, GPT2,
RRM2, PLK1, FLT4, KIF20A, HR, MAD2L1, MNX1, TONSL, KNSTRN, LMNB1, APLNR, SLC30A10, DHFR, FABP7, CDC45, RLN1, KCNF1, FOXM1, GP9, RP11-77K12.1, CD300LG, MCM3, CDT1, KIF18B, PKLR,
SAPCD2, SREBF2, ASF1B, RLBP1, CPS1, TUBG1, LAMA1, RASL10B, DDX11, PORCN, GINS4, SAE1, HMCN1, HMGA1, APOA2, CTD-2116N17.1, CCNE1, ALPL, PITPNA, PRR9, CCRL2, KDR, AC241377.1, HMGB2, TBX4,
DHRS9, SOHLH2, KCNS3, CTSE, GARIN1B, NUSAP1, PLVAP, LIX1, PTTG1, GEMIN4, PBK, AMIGO1, RAB17, SLC18A1, FANCE, HMMR, ATP6V0A4, SQLE, ZNF273, PKN3, NGFR, SLC45A4, FANCI, CDC20, CBX2,
TWNK, WDR5, GMNN, CENPU, DHFRP1, CDCA5, SLC28A2, ST6GALNAC3, KPNA2, DNAJB11, PSMC1P1, KL, POC1A, EHD3, BIRC5, SLC25A10, KBTBD11-OT1, GINS2, CDC25A, TROAP, HMGCS2, DLGAP5, PCLAF, SMPDL3B, LEP,
NOP56, KIFC1, RECQL4, CDCA2, H2AX, NCAPD2, SHPK, ZWINT, SPAG5, GAP43, ESPL1, ADAMTS18, GDE1, WDR62, VSNL1, CDK1, LMNB2, SCD, UBE2C, MYBL2, PGM1, PLIN4, SEPTIN3, RSPO4, NTF6B,
TRIM60, EZH2, RAD51, CHAF1A, PRIM1, LGALS16, ABCG2, N4BP1, GLDC, MT-ND6, MELK, PSRC1, SLC38A3, POLD1, ERVFRD-1, RAD54L, KIF2C, NEIL3, TEDC2, CTB-60B18.23, ORC1, CCNB1, PGAM5, CGB7, DIO3

Gene set: Villus Unexplained Abortion Abortions GSE121950 1
Study: GSE121950
